Organism: Homo sapiens
Source: Enrichr library LINCS L1000 Chem Pert
Set type: genes differentially expressed after treatment with a drug or compound
Resource: https://clue.io/

Up-regulated or higher (172):
A2M, ACKR3, ADD3, ALDH5A1, ALDOC, ANGPTL2, APOC2, APOE, AQP1, AQP9, ASPN, BAALC, BBX, C1orf54, C1S, CCL20, CD74, CD99, CDKN1A, CFB, CFI, CHI3L1, CILP, CKB, COL11A1,
COL1A1, COL5A2, COL6A1, COLEC12, CPE, CSTA, CTSB, CTSK, CTSS, CTTN, CXCL14, CXCL8, CYBB, CYP1A1, DEFA4, DKK3, DPT, DSP, ECM1, ECM2, ENO2, EPHX1, ERBB4, ESR1, EXPH5,
FAP, FCGR2B, FEZ1, FHL1, FOLR1, FRZB, G0S2, GAP43, GAS7, GFAP, GLUL, GMFG, GPM6B, GPNMB, GPRC5B, GPX3, GSN, H1-2, HBB, HHEX, HIPK1, HLA-B, HLA-C, HLA-DQA1, HLA-E,
HLA-F, HMOX1, IFITM1, IGFBP2, IGFBP3, IGFBP5, IGFBP7, IKZF1, IL1R1, IQCK, ITGAM, ITGAV, ITM2C, JAG1, JUP, KCNJ2, LAPTM5, LCN2, LEPROT, LGALS3, LRRC17, LYZ, MAOB, MARCHF6, MDK,
MECOM, MEIS2, MIR9-1HG, MMP9, MPPED2, MRC2, MT1F, MTSS1, MXI1, MXRA5, NCAM1, NDRG1, NOX4, NQO1, OPTN, OSR2, PAM, PDGFRA, PIK3IP1, PLA2G2A, PLEKHF2, PLPP3, PLPPR4, PLTP, PRKAR2B,
PSD3, PTGS1, PTN, PTPRC, RNASET2, S100A9, SCD, SCG5, SCGB2A1, SDC2, SEPTIN6, SERPINA3, SERPINA5, SERPINF1, SESN1, SFRP4, SH3BGR, SLC1A3, SOD2, SPARCL1, SPON1, SPRY1, SSPN, SST, STAM,
SULF1, TCF4, TENM4, TF, TIMP3, TMEM45A, TNIP1, TNS1, TPSAB1, TPSB2, TSPAN7, TUBB2A, TXNIP, UCP2, VEGFA, VTCN1, XIST, ZBTB43, ZNF292, ZNF331, ZNF423, ZNF91

Down-regulated or lower (78):
SUV39H1 MYC CADPS2 MICALL1 CDC20 CSE1L JADE2 TXLNA IMPA2 EIF1AX DPYSL2 HSPD1 ATF5 CMAHP ODC1 HSP90AA1 MUC5B POLE2 IGFBP6 PHLDA2 G3BP1 PSMG1 TSPAN8 COL9A3 RARRES1
CDK4 BAZ1A PRPS2 TBL1X STUB1 BASP1 GALE MAP7 NAA38 SPTSSA TIMM13 UBE2S DKK1 CCND1 DUSP5 ADGRG2 NAV2 NMI CRIP1 MELK PFKP ALCAM KIF20A HSPH1 TMX1
HSPA8 MCM5 ARHGEF2 ANXA2 MET CCNA2 BEX3 RXYLT1 GCH1 CD24 TIMM9 HOXC6 MCM3 MTHFD2 CLTA KRT7 PNP CKS2 PLAC8 SLIRP SPR CDC25B CARD10 AMIGO2 HPGD
PRKCA SMC4 UAP1

Gene set: LJP006 MCF10A 24H-AT-7519-1.11
